Compound: copper sulfate
Species: Homo sapiens
Database: DSigDB
Evidence: expression signature from Connectivity Map microarrays

Up in MCF7 cells (5):
MT1F, MT1H, MT1HL1, MT1X, MT2A

Up in PC3 cells (1):
RPS11

Down in ssMCF7 cells (6):
EEF1D LINC00273 RPL38 RPS10 RPS11 TCF3

Up in ssMCF7 cells (4):
- MT1H (metallothionein 1H)
- MT1X (metallothionein 1X)
- MT1F (metallothionein 1F)
- MT2A (metallothionein 2A)
